Set: SA-419172
Species: Homo sapiens
Database: Harmonizome dataset LINCS L1000 CMAP Chemical Perturbation Consensus Signatures
Set type: small molecule perturbation
Association: gene-small molecule associations by differential expression of gene following small molecule perturbation
Measurement: gene expression by L1000 assay

Increased expression (1):
COG2
